Gene list: AXIN2
Species: Homo sapiens
Database: Harmonizome dataset CM4AI KOLF21J CRISPRi Gene Perturbation Atlas
Description: axin 2. The Axin-related protein, Axin2, presumably plays an important role in the regulation of the stability of beta-catenin in the Wnt signaling pathway, like its rodent homologs, mouse conductin/rat axil. In mouse, conductin organizes a multiprotein complex of APC (adenomatous polyposis of the colon), beta-catenin, glycogen synthase kinase 3-beta, and conductin, which leads to the degradation of beta-catenin. Apparently, the deregulation of beta-catenin is an important event in the genesis of a number of malignancies. The AXIN2 gene has been mapped to 17q23-q24, a region that shows frequent loss of heterozygosity in breast cancer, neuroblastoma, and other tumors. Mutations in this gene have been associated with colorectal cancer with defective mismatch repair. [provided by RefSeq, Jul 2008] (NCBI Entrez Gene Database, 8313)
Set type: gene perturbation
Association: gene-gene perturbation associations by differential expression of gene A following perturbation of gene B
Measurement: gene expression by RNA-seq

Increased expression (194):
RXRG, CXorf65, OSR2, SLC25A41, PDZD9, ADRB2, TMEM176A, OR51A7, NAPSA, AGTR1, CD274, RNF17, TPBGL, MEP1A, FOXD1, FOSL1, AMBP, ARHGAP8, CABS1, GJB1, APOA2, ITIH2, ITIH6, MYL7, SPACA5,
BMP3, PRDM12, TRPC5OS, MUC22, S100A5, LGI1, KIF2B, TTLL8, SLC28A2, RGPD3, GLRA3, TMEM72, PTGER3, NPIPB9, LRIT3, OVOL3, FMO2, SPRR2A, KRT80, DUSP8, PNLIPRP2, MCHR1, HAO2, STYXL2, ANKRD40CL,
CFAP157, DIPK1C, ACP4, LHFPL7, GREP1, SRARP, MAP3K4-AS1, PNMA6F, TAF9B, TBC1D3B, ZNF729, BHLHA9, ZNF24, SLC9A4, TBX3, PPM1A, PLD4, C9, CAPN8, STARD6, HAL, ZAR1L, GDF7, ABCA8, HTR3C,
LY6K, DOK7, WDR64, CIMIP7, CYP4A22, SOSTDC1, A3GALT2, OR6X1, ERMN, CPO, FCN3, ANKRD62, PRSS57, OR13A1, ETV3L, ECM1, TTC24, CSF3R, TBC1D21, TBC1D26, LOXHD1, BTNL2, AQP6, UTS2B, EGR3,
CD27, P2RX3, THBD, SERPINA5, ALDH3B2, CLEC4D, DMRT1, TPSB2, F2RL2, GLT1D1, KLHL41, CYP1A1, WDFY4, LPAR5, APOL6, CRTAM, PRSS22, DCST1, CD80, CACNG3, KCNH3, MYLK2, AGBL3, TMPRSS15, CD226,
RNASE6, CEACAM20, ABCA10, NUTM2B, SGCA, ACKR2, CLCA1, CHST5, OR11G2, ZNF831, SLC36A2, TXNDC9, MYO1D, CEP85L, TM7SF2, NAPA, NLE1, RFC3, ZNRD2, COX4I1, FMO1, DYNAP, KIF1C-AS1, ESRP1, HAUS2,
REP15, KDR, ARTN, LOC124902694, MARCHF5, GOLT1A, PATL1, GPR135, ANO4, ARF6, HERC6, OS9, NEURL1B, LRP1, CDIN1, DAAM2, DNAJC16, GPR37, MRPL14, EIF4E3, PARP12, SRGAP1, RPS8, RGPD2, ETNK2,
TMEM45A, ELF1, ABCA1, NPIPB13, INMT, TIPRL, PDE8A, MOB1B, NUTF2, UBE2D3, EPHX2, CDC37, ILDR2, SNX6, CDH6, FZD6, TLR5, CPSF3, H4C9

Decreased expression (103):
TFF3, KYNU, GPR82, MESP2, FAM216B, SPMIP8, PDE4DIP, TMPRSS5, FAM151A, ZNF225, GABRR3, FXYD2, DYDC2, SHISAL2A, KCNB2, FAM162A, RPS11, SP6, GAD2, PADI1, FAM90A1, MEIG1, NKPD1, CTRL, LOX,
H4C14, TARS1, SELENOK, ALX1, DNAJC30, GRAP, SMTNL1, FAM131C, IRF5, H2BC8, PCDHA3, SULT4A1, TRPM2, KCNJ15, LMX1B, PPP1R27, PLA2G2A, CRHR1, CLEC4G, RWDD2B, CXorf58, FCER1G, BATF2, BHLHA15, CTSS,
CYP2C19, ADAM12, FBXO38, COL9A3, PSME2, SLBP, ANKRD36, NXPH4, TUBB3, ANKRD63, STIM2, SNTB1, VPS4A, GRIN3B, TRMT5, DNAI1, KIDINS220, CUL4B, SHROOM4, DOP1A, PTPDC1, LARS2, FBXO36, TTYH2, TPCN1,
P4HA3, TMEM177, ATG10, ARRDC2, CCDC194, CDK5, TM9SF4, CYFIP2, GRK6, DCTN6, PRICKLE1, AMMECR1L, DDAH2, TUBG1, GAK, KRT7, APLN, PITPNM2, HMGN2, EPG5, SLC25A51, IGFBP2, PIGH, DTYMK, TMEM11,
SLC39A7, SETD4, AKR7A2
